Organism: Homo sapiens
Source: Enrichr library Diabetes Perturbations GEO 2022
Set type: genes differentially expressed in disease samples or models against controls
Resource: https://appyters.maayanlab.cloud/#/Gene_Expression_T2D_Signatures

Down-regulated or lower (211):
KISS1R, ZFP57, SPINK13, IGFL1, ANXA1, IL1A, HBB, SELL, LY6H, MCEMP1, FPR2, STEAP1B, CSTB, ABCG4, GJB2, HCG22, HS3ST3A1, MSANTD3-TMEFF1, SIGLEC12, SNCB, DSC2, ENKUR, TCN1, EGFL6, CXCL8,
KRT34, TMPRSS11A, MAGED4, SH3GL3, APOBEC3A, CXCL1, RAET1L, AJAP1, EPGN, SCAND3, TRIM49, PRR9, SALL3, LCE3C, RPE65, TNFRSF11B, AREG, TM4SF19, CSTA, CXCR1, CDA, B3GNT3, EREG, IER3, HLA-G,
GPRIN1, SNAI1, KLK12, SAMD9, CCL20, CENPE, ANKRD31, TNFRSF12A, CLDN17, ESM1, BARX1, COL22A1, PPBP, CXCL6, ULBP2, CALB2, FAM25C, SH2D5, PI3, ERFE, SPRR4, SPRR1A, TH, ADAM12, RXFP1,
PHLDA2, TREM1, FOLR3, KRT33B, MISP, PTPRN, TENM3, CCL11, BCL2A1, QRFPR, CSF2, SPRR2A, LGALS9B, LILRA3, DEFB4A, TRPC4, NPTX1, IL11, ADCYAP1, UPK1B, SNAP25, NAGS, LGALS9C, CHST2, SPRR1B,
CCNA1, CDH16, CHAC1, S100A9, HBA2, ARTN, HBEGF, TUBB3, POPDC3, DEFB103B, IL24, CSF3, MPL, ZNF165, KRT16, RHCG, KRT75, KLK6, ASPN, OR51E1, SLAMF9, SELE, RGS20, CKS2, S100A8,
KRT6B, APOBEC3B, TNN, LCE3E, KRT3, IQCJ-SCHIP1, ULBP3, MMP1, LCE3A, KRT37, CCL3L3, DSCAM, DEFB4B, KRT6A, FAM25A, HAS1, SERPINB3, PI15, IL20, ADGRE3, APLN, ST8SIA2, ENPEP, DNAJC12, FER1L6,
CLCN1, SPAG17, UPP1, ANXA3, HTR7, SPINK7, KRT82, FAM25G, SERPINE1, KRT17, TMPRSS11D, KLK10, TBC1D3K, HEPHL1, ARSI, IL1B, SPRR3, PTGS2, ODC1, ADAM23, FBN2, OASL, SLPI, MMP11, ZNF878,
OSM, MMP12, TMEM26, DAZL, SPP1, SLAMF7, RGS4, PPP4R4, KRT24, GAST, SCNN1D, FCGR3B, PTHLH, KRT6C, DEFB103A, SOST, IL6, KHDC1L, FOSL1, CXCL5, IFNE, FIBCD1, NGF, SPINK6, ARG2,
LAMP5, PCDH17, S100A12, MMP3, MXD1, HAPLN1, CNTNAP2, DEPDC1, MMP10, CCL18, SERPINB11

Set: GSE134431 SkinvsUlcerHealer Hs DiabetFoot
Study: GSE134431
